BRD-K68512873
Homo sapiens, Harmonizome dataset LINCS L1000 CMAP Chemical Perturbation Consensus Signatures

Set type: small molecule perturbation
Association: gene-small molecule associations by differential expression of gene following small molecule perturbation
Measurement: gene expression by L1000 assay

Increased expression (249):
NME1, MARCKSL1, LILRP2, NOL10, BIRC5, U2AF2, KCNJ3, FOXE1, FGF12, PPP2R1A, KLHDC8A, CDHR5, CA10, NOVA1, CADM4, SNRPF, RIT2, RPL23AP7, PHB2, INSL3, CADM3, EXT1, EMC1, ABHD14A, ZNF79,
TPI1, ANGPT1, NEFH, COTL1, TRPC3, ZNF345, DRG2, GSR, TAF13, TSPAN15, AP2S1, BRD3OS, CSF2, EIF3L, DENND2A, POLR2F, CDKN3, GRK6, YRDC, TIMP4, ANAPC2, ST3GAL4, GDF11, PLA2G5, LYRM4,
SNTG2, UCP1, TES, ZSCAN9, GLOD4, NCAPG, WNT16, ZNF155, FKBP1A, MIR600HG, MAP3K20, HDHD3, ZNF614, GPR18, APBB1IP, EPPIN, PNMA1, DOCK5, SEC61G, MYL9, ADAMTSL2, GRM1, ILRUN, MLXIPL, ADSL,
NID1, ZP2, EIF3I, RASGRP2, GRWD1, CRCP, ZNF154, GRTP1, CDH18, ZFP30, SNRPN, MYL12B, FGF4, MAGOHB, PTPRG, RNF187, ETFB, SCN1A, ATP4A, C8orf33, TUBA1B, TUBD1, NRIP3, BAALC, CYP4A11,
RHOA, H2BC5, FKBP4, NRBP1, SURF2, TNNI3K, CDKAL1, NRXN2, VIPAS39, ASB13, FANCA, TXNL4B, CYP2A6, UBE2M, BLVRB, EPB41L4A, ATP8A2, NDRG1, SCN7A, S100A13, RIMS2, MINAR1, PVR, GSTM5, HMGN2,
SERPINB8, MT1HL1, XYLT1, FGF21, ASPSCR1, LINC01278, ERAL1, CNBP, ARPC4, MRPL4, CZIB, CYP17A1, CIAO1, OTOR, BMP8B, HSPB6, CALB2, SMARCB1, SRSF3, GID4, FCMR, VASP, TRIM3, ACAP1, CDADC1,
LRRN3, SFI1, ERI3, PTMA, GLRB, DDX39A, PTPRJ, CNR1, COX4I1, LINC00623, KLF2, SCG5, PARP11, TAF1B, NEUROD1, C1QTNF1, PPP1R11, ATP1A2, ACTMAP, PAK1IP1, POU1F1, DIRAS2, GEMIN8, ANKRD34C, TAF1A,
NGFR, WDR70, NHP2, NGDN, SLC2A8, COX16, ZNF223, CFAP68, APRT, VPS37B, MT1H, CDK1, SPATA6, UBE2C, TUBA1C, GPX5, CNNM3, PSG9, ZNF675, NHERF1, LGALS2, DIS3, LPAR4, RNASEH2A, ATOX1,
RPH3A, C10orf88, MAP3K9, CALM3, EIF3D, GABRG2, SNRNP40, ZNF669, ZMAT5, GABRA3, TBCE, ATP5F1E, ZNF23, NIP7, SNRPE, STK10, LEP, LRIT1, HRH4, EHD2, B3GALNT1, HSF2BP, CRTAM, PPFIA4, TFE3,
CAPNS1, SLC8A1, PCDHGA1, ZNF362, AAR2, TDRD1, MPG, SP140L, DGKI, CROCCP3, EN2, UGGT1, TRPM3, CLU, EDEM2, LINC00588, PDGFA, RBBP5, PTPRZ1, NKAPD1, PIAS2, BEND5, PLPP3, METTL1

Decreased expression (220):
VAMP7, PTTG1IP, SRPK1, CDK2, SEMA4A, ARIH1, EFNA1, PDHX, NGRN, BECN1, FSCN1, TMEM131L, THOC2, WNT2, ARPC2, DDIT3, HSD17B12, DAPK1, GK3, UPF3B, TJP2, PSIP1, VPS54, FAM174B, DUSP22,
UBE2A, BICD2, PEX13, TNKS2, INTS14, SSH3, LRRFIP1, LRBA, SH3BP5, CHAF1B, MON2, EPYC, SMARCC1, CDC37L1, ZC3H13, IDE, MAST4, RAB21, COL5A2, IL13RA1, DST, CAPN3, CSTF3, GAREM1, RCL1,
U2SURP, ZFC3H1, TEKT2, RAPGEF5, PAPSS1, CAB39, ACVR1B, SLC38A1, SEC24B, SASH1, ANKRA2, CEL, TMEM87A, ABCC5, PRSS12, HOXB5, PER2, MTUS1, ZDHHC11, ANXA4, ZNF451, AP3B1, CDC5L, TACC2, PEX11B,
CLPX, MFN1, TBC1D4, LAD1, TMBIM1, NFX1, RNF111, ELF5, SAA4, IL1R1, PIK3R4, KHDC4, WDR26, CDK7, SMARCA5, CD46, TCIM, GSPT2, HSP90B2P, PLCH1, FOXJ1, RAI14, HTR2B, DCTD, NEIL1,
BNIP2, LAMP2, RAMP1, IQCB1, RRH, PTPRR, NCK1, CAND1, TAP2, TRIP12, ADPGK, PIK3C2B, MTDH, GALNT2, SFRP4, CEP55, RUFY2, EMC2, ACSL3, EDRF1, HPS5, SEM1, TUT7, KNTC1, SMARCC2,
FAM171A1, IDH2, FNBP1, RPL4, ADNP, PGR, ANKZF1, POU6F1, BTAF1, USP20, PLXNB1, PHF20L1, NPY1R, NUP93, FKBP1B, TMPRSS4, NPAT, LRIG1, PRSS1, CMAS, PRDM10, EPRS1, PURA, STX2, OSBPL9,
UBAP2, PLEKHA1, MRE11, EGFL6, FOLH1B, PSMD1, RNF6, WNK1, TTC22, STK25, MBD1, PDE8A, CSN2, SNAP23, INPP1, AGER, APOL1, PDE10A, COL11A1, CRLF1, FRMD4B, LGR5, TAF1D, ZNF638, ZNF217,
PDXDC1, SRD5A1, PHIP, TOX3, OCA2, POGK, FEZ2, TSG101, MXRA5, MAD2L1BP, RASAL1, PITRM1, COMP, IL4R, STRN, PTGIR, BACH1, PDIA2, ADGRG6, USP25, RAB9A, MYRF, UBXN4, TAX1BP1, LPGAT1,
RFX5, PSMD11, NPHP4, DUSP11, PLAU, ISOC1, RIMBP2, PPP1R16B, DDR1, GFPT1, KDSR, AGFG1, WNT7A, SMAD2, SLC35G2, ST14, DEPP1, PARP4, BCL2L10, WDTC1
